# bacampicillin

Organism: Homo sapiens
Source: DSigDB
Evidence: expression signature from Connectivity Map microarrays

Down in MCF7 cells (1):
EIF5A
